Organism: Homo sapiens
Source: Enrichr library HDSigDB Human 2021
Set type: gene signatures collected for Huntington's disease research
Resource: https://www.hdinhd.org/

Genes (639):
ABCA1, ABHD17C, ABLIM1, ABRACL, ACAP1, ACP5, ACSL3, ACTN1, ADA, ADAM19, ADAM8, ADD3, ADGRE1, ADGRE2, ADGRE5, ADGRG3, ADORA2A, AFF3, AGTPBP1, AHNAK, AHR, AKAP12, AKAP5, AKIRIN2, ALYREF,
ANKRD28, ANPEP, ANTXR2, ANXA1, ANXA2, ANXA2P2, ANXA6, AP1S2, AREG, ARF6, ARHGAP10, ARL4A, ARL4C, ARL5B, ARL8A, ARRDC4, ASGR1, ASGR2, ASRGL1, ATF3, ATP2B1, ATP5MG, ATP5MGL, ATP5MJ, ATP6V1F,
ATP9A, AVPI1, B4GALT5, BACH2, BASP1, BCL2A1, BCL3, BCL7A, BHLHE40, BIRC3, BLOC1S2, BST1, BTG1, BZW1, C5AR1, CA2, CACNA1G, CAPN2, CARHSP1, CCDC69, CCDC88C, CCL18, CCL20, CCL3, CCL3L1,
CCL3L3, CCR2, CCRL2, CCSER1, CD101, CD1D, CD22, CD244, CD247, CD300E, CD300LB, CD36, CD44, CD55, CD79B, CD83, CD93, CDC42EP2, CDC42EP3, CDC42EP4, CDC42SE2, CDCA4, CDK14, CDKN1A, CDKN1C,
CDKN2D, CDYL2, CEBPB, CES1, CES1P1, CFD, CFP, CHMP1B, CHST7, CKAP4, CLEC10A, CLEC12A, CLEC4A, CLEC4E, CLIC1, CLIC4, CLIP4, CLU, CNN2, CPD, CPNE8, CPT1A, CR1, CR1L, CREB5,
CREM, CRISPLD2, CRPPA, CRTC3, CRYBG1, CSF1, CSGALNACT2, CSRNP1, CSTA, CTNNAL1, CTNNB1, CTSS, CTSW, CTTN, CXCR4, CXXC5, CYB5D1, CYFIP2, CYRIA, CYTIP, DAPK1, DAPK2, DAZAP2, DCUN1D3, DDX21,
DNAH17, DNAJB5, DNMBP, DNTTIP2, DOK2, DTX4, DUSP2, DUSP4, DUSP5, DUSP6, DYSF, EAF1, ECE1, EDN1, EGR2, EHD1, EIF2AK3, EIF4E, EIF4E3, EIF5A, EIF5AL1, ELF4, ELOB, EMILIN2, EMP3,
EPAS1, EPPK1, ETF1, ETV3, ETV3L, EZR, FAM107B, FAM117A, FBXO33, FCN1, FCN2, FEM1C, FFAR2, FGFRL1, FGR, FLNA, FLNB, FLT1, FOSB, FOSL1, FOSL2, FRY, FURIN, FXYD6, FXYD6P3,
FYN, G0S2, GABARAPL1, GABARAPL3, GABBR1, GALNT3, GAS2L3, GAS7, GBP1, GBP2, GBP3, GCH1, GEM, GFOD1, GIPR, GK5, GLIPR2, GLT1D1, GLTP, GLUD1, GLUD2, GMPR, GNA13, GNB5, GOLM1,
GPAT3, GPBAR1, GPCPD1, GPR146, GPR157, GPR183, GPR35, GPR84, GRB10, GSTO1, HAL, HBE1, HBEGF, HCAR2, HCAR3, HECW2, HES1, HIC1, HIF1A, HIP1, HIVEP1, HK3, HLA-DQB1, HLA-DQB2, HMGB3,
HS3ST3B1, HSH2D, ICAM4, ID3, IER3, IFFO2, IFI30, IFITM1, IFITM3, IGFBP7, IL15, IL1B, IL1R2, IL1RN, IL2RG, IL3RA, INHBA, INPP1, INSIG1, IQGAP1, IQGAP2, IQSEC1, IRF4, ISG20, ITGA2B,
ITGA4, ITGA5, ITGAD, ITGB1, ITGB8, ITPRIP, IVNS1ABP, JAML, JARID2, JMJD1C, JMY, JOSD1, JUND, KANK1, KBTBD11, KBTBD8, KCNAB2, KCNE1, KCNN4, KCTD15, KCTD20, KDM6B, KIAA1958, KIF18A, KLF10,
KLF11, KLF13, KLF4, KLF5, KLRD1, KYNU, LACC1, LANCL2, LATS2, LCP1, LDLRAD3, LFNG, LGALS1, LGALS3, LGALS9, LGALS9B, LGALS9C, LIF, LIMS1, LITAF, LMNA, LMNB1, LMTK2, LONRF1, LONRF3,
LSP1, LTA4H, LY6E, LYPD3, LYZ, MAFF, MAFK, MALT1, MAP1LC3B, MAP1LC3B2, MAP2K3, MAP3K20, MAP3K8, MAPK6, MAPKAPK2, MARCKSL1, MARCO, MBOAT1, MBOAT2, MCL1, MCTP1, MCUB, MEFV, MELTF, METRNL,
MFAP3L, MFSD2B, MFSD6, MGAM, MIR1291, MIR155HG, MIR221, MIR22HG, MIR23A, MIR29A, MIR4435-2HG, MLLT3, MMP25, MMP9, MN1, MOAP1, MPEG1, MPZL3, MT-ND2, MT-ND4L, MT-ND6, MXD1, MXI1, MYADM, MYLK,
MYO1G, MYOM2, NABP1, NAMPT, NCF2, NDEL1, NDRG1, NEDD9, NEURL1, NEXN, NFIL3, NFKB1, NFKBIA, NFKBIB, NHS, NIBAN2, NIBAN3, NLRP12, NLRP3, NOCT, NOD2, NR1D1, NR4A1, NR4A2, NR4A3,
NRARP, NRAS, NRIP3, NXT1, OAF, OASL, OPTN, OSGIN2, OSM, OXSR1, P2RX1, P2RY1, PABPC1, PABPC3, PAM, PAPSS2, PCSK6, PDE2A, PDE4B, PDE4D, PDLIM7, PDP1, PELI2, PEX11G, PFDN5,
PGAM1, PGAM4, PHACTR1, PHLDA1, PHLDA2, PHLDB1, PID1, PIM3, PLAUR, PLBD1, PLCB1, PLEK, PLIN2, PLP2, PLXNC1, PMAIP1, PMP22, PNP, PNPLA8, POLR1F, PPIF, PPP1CB, PPP1R16B, PRKAR2B, PRMT9,
PRNP, PTGS2, PTP4A2, PTPN22, PTPRS, PURB, QPCT, RAB11FIP1, RAB11FIP4, RAB20, RAB37, RAB7B, RAB8B, RABGEF1, RALA, RANBP2, RAP2B, RARA, RARG, RASGEF1B, RASSF5, RBBP8, RBKS, RFLNB, RFX2,
RGCC, RGS2, RHOU, RILPL2, RIN1, RIOK3, RIPK2, RIPOR2, RIT1, RNF11, RNF139, RNY1, RORA, RPL39L, RRAGD, RRP12, RTN1, RUNX3, RYBP, S100A4, S100A6, S100A8, S100A9, S1PR4, SAR1A,
SASH1, SBDS, SDC2, SDE2, SECTM1, SEL1L3, SELENOK, SELL, SEMA3C, SEMA4A, SEMA6B, SEPTIN9, SERPINB8, SERTAD1, SFT2D3, SH3BGRL3, SH3BP4, SH3BP5, SHB, SIK1, SLC16A6, SLC22A15, SLC22A4, SLC24A4, SLC2A14,
SLC2A3, SLC2A6, SLC31A2, SLC35E4, SLC38A1, SLC39A8, SLC45A3, SLC9B2, SLCO3A1, SMIM3, SMPD3, SNAI1, SNED1, SNN, SNORD33, SNRK, SNTB1, SOCS2, SOCS3, SOD2, SPAG5, SPARC, SPDYA, SPHK1, SPOCK2,
SPON2, SRGN, SRXN1, STARD8, STK17B, STK26, STK39, STX11, STX1A, SULF2, SULT1A1, SULT1A2, SULT1A3, SULT1A4, SVIL, SYAP1, SYF2, SYN2, SYNE3, SYNJ2, SYTL1, TAF13, TAGLN2, TAMALIN, TBC1D2,
TCN2, TDRD9, TENT5C, TGFBI, TGIF1, THAP2, THBD, THBS1, THRA, TIMP1, TIPARP, TJP2, TKT, TLE1, TMEM217, TMEM217B, TMEM38A, TMTC2, TMX4, TNFAIP3, TNFRSF12A, TNFRSF21, TNFRSF9, TNFSF14, TNFSF15,
TNFSF4, TNNI2, TNS1, TOP1MT, TP53INP2, TPM4, TPPP3, TRAF3IP2, TREM1, TREML2, TRIB2, TRIM58, TRMT6, TSPAN4, TTC19, TUBA4A, UBAP1, UBE2D1, UPP1, UQCRH, UQCRHL, VAMP5, VCAN, VDR, VEGFA,
VIM, VNN1, VPS37B, WARS1, WHRN, YPEL5, ZAP70, ZBTB21, ZBTB43, ZC3H12A, ZDHHC18, ZDHHC20, ZNF267, ZNF697

Set: Genes Down-Regulated In Microglia Vs Monocytes PMID28671693
Study: PMID:28671693
